Organism: Homo sapiens
Source: Enrichr library L1000 Kinase and GPCR Perturbations
Set type: genes differentially expressed after knockdown, knockout, mutation or overexpression of the named gene
Resource: https://clue.io/

Up-regulated or higher (300):
ABCF1, ABHD6, ACADSB, ACR, ACTR5, ACTR8, ADAM12, ADAM30, ADAMTS9, ADD2, ADPRH, AGAP2, AGFG2, AGL, AKAP6, AKIRIN2-AS1, ALDOAP2, ANGEL2, ANKMY1, ANKRD40CL, ANKS1B, AOC2, ARB2A, ARHGAP26, ASAP1-IT1,
ASCL3, ATG4B, AVP, B9D2, BCL2L10, BCL3, BEGAIN, BIN3-IT1, C13ORF41, C1orf159, C3orf36, CACNG2, CACNG3, CAMK2A, CARD14, CCDC57, CCR6, CD28, CD40LG, CDC14A, CDH9, CDK13, CDYL, CENPT, CEP162,
CEP250, CEP43, CFAP410, CFAP70, CFAP74, CHRNE, CLK2, CNOT4, CNTLN, COL19A1, COL5A3, COPG2IT1, COQ8B, CPNE6, CRX, CRYGB, CTAGE11P, CYLD, CYP19A1, DCAF13, DDR1-DT, DHX15, DLGAP2, DRD4, DYM,
DZIP3, EIF4ENIF1, EPB41L5, ERC2, ERICH1, EXTL1, FAM114A2, FAM182B, FAM186A, FAN1, FAT1, FBXW4P1, FLJ11292, FLJ11710, FMO6P, FNBP4, FOXC2, FOXD2, FOXO4, G3BP1, GABARAPL3, GABRB2, GAN, GBX1, GFRA2,
GIGYF2, GLP1R, GLRA1, GMEB2, GOLGA6A, GOLGA8G, GP6, GPR22, GPR25, GPR32, GPR45, GRIA3, GRIK2, GRM8, GUCY1A2, GVINP1, HABP4, HAND2, HIF3A, HNRNPM, HOXA2, HRH2, HRH4, HTR2A, HTR6,
HUNK, IFNA10, IGF1R, IGF2-AS, IKZF1, IL11, ITGAX, KCNC2, KCNJ4, KIAA0485, KLF12, KLHL18, KLHL25, KLHL28, KNL1, KRT16, LAMA1, LARGE1, LINC00328, LINC00474, LINC01711, LINC01963, LINC02249, LINC03124, LMO7,
LOC100287590, LOC100294145, LOC100507424, LOC145678, LOC157562, LOC57399, LOC729164, LOC729799, LPAL2, LPAR4, LRRC37BP1, LUC7L2, LUZP4, LZTR1, MALT1, MARCHF3, MBD2, MC1R, MED12, MED15, MED27, METTL2B, MEX3D, MINAR1, MKRN3,
MSTN, MTMR9, MYC, MYO7B, N4BP2L2-IT2, NBR2, NDUFAF5, NFKB2, NPHP4, NPHS1, NR1I2, NUP205, NYX, OSGEP, PART1, PAX4, PBRM1, PDE3A, PEX1, PEX11A, PHAF1, PHC3, PHLPP1, PIWIL2, PKDREJ,
PKIG, POFUT1, POFUT2, POU3F4, PPAN, PRDM11, PRDM8, PRDM9, PRKAG2, PRO2012, PRPF3, PRPF31, PRY, PTGER1, PTPRT, RAB28, RALGAPA1, RAP1GAP, RC3H2, REPS1, RFPL1S, RNF122, RNPS1, RPL10, RPL13A,
RPL17, RPL23AP53, RPS12, RPS16, RPS2, RPS20, RPS28, RPSA, RREB1, RRN3P1, SAA3P, SAFB2, SATB2, SCAPER, SCARB1, SCNN1B, SDHB, SEC14L5, SEMA6D, SENP6, SERPINA3, SIRT5, SKIC2, SLC12A3, SLC25A14,
SLC7A10, SMIM14, SMIM2, SOX30, SPP1, SPTLC3, ST3GAL5, ST6GALNAC2, STK38, SUPT7L, SYNJ2, SYT12, TAF9B, TAPBP, TBKBP1, TCL6, TEP1, TEX41, TFIP11, TIMM8A, TLE1, TMPRSS15, TNKS, TPP1, TPT1,
TRA2A, TRAPPC10, TRBV10-2, TRIM15, TRIM48, TRPV5, TXNL4B, UBR2, ULK4, URB1, USP46, USP53, ZBTB22, ZCWPW1, ZFY, ZNF236, ZNF3, ZNF358, ZNF385D, ZNF492, ZNF518A, ZNF75D, ZNF787, ZSWIM1, ZZEF1

Down-regulated or lower (300):
SPR, MYCNOS, OPN1SW, KCNC4, NRXN3, KRT84, ADAM2, LINC00837, MTNR1A, CHRNB3, LMTK2, CDX4, UCP3, PADI4, PRPS1L1, RBBP9, STMN3, LATS1, LOC100287483, GPR75, HSPA8, LOC220077, EDC3, ZMYM4, ZNF668,
CHD4, TRAPPC3, ZNF442, KLK15, SPAM1, BRDT, H2BC14, GRIN2C, PDE7B, POU3F3, TM2D1, EEF1A1, ANP32A, CD3G, TDRKH, PCDHA10, BPESC1, CDC25C, GID4, VN1R1, ATP2B3, HSP90AA1, WNT3, NCAPH, ALG12,
OR2J2, LOC100130331, SURF2, SCAND2P, TROAP, IFNA2, CASS4, DHX8, IFT20, HCG4, ELL, TNP2, INPP5B, GNPTAB, RPGRIP1, ADARB2, BMP8B, OPRM1, EMILIN2, ZNF174, FGF3, GNAS, RGS9, SAMD4A, MAPK11,
LOC440792, RNF146, C22orf31, MSH3, FZR1, H2AC4, KIF26B, H3C7, JPT2, SCNN1G, CYP2U1, HACD3, RNF32, H4C2, PRICKLE3, ARFRP1, STMN1, H3-4, HGH1, NHLH2, ZNF79, IL23A, MR1, PRR34, PRAMEF11,
TRAPPC4, ANKRD34C, CRHR2, TMEM115, RPL41, BRSK2, ELOA2, KRT35, CPEB3, TEX13B, TIMELESS, ZNF197, MRM1, CHAT, ZNF471, KRT36, USP2, COL8A1, OR11A1, GPR31, S1PR2, ACRV1, BID, FOXL1, SLC5A6,
PRKN, TAS2R16, MTNR1B, ARHGAP45, HMGCS1, SEC14L3, LLGL1, CANT1, MGAT5, RNF31, GFPT1, NTN1, LILRA5, YES1, CEBPB, MLNR, CMKLR1, ABO, PCYT1A, OR3A1, VPS28, HES2, RAB35, TACR1, OCLM,
NOCT, RDH8, PCYT1B, CTDSPL, RIBC2, FNDC11, RPL37, OR5I1, PML, BRF1, GPR12, TXNRD3, TAF7L, JMJD6, ENOPH1, TBC1D22B, OR2F2, DIAPH2-AS1, ERLIN2, CCDC28B, TAOK3, ACTG1, H4C7, EXOG, TSBP1,
RPS15, MTNAP1, DHRS12, FAM76A, SLC61A1, ADCK2, GPATCH1, SNTB2, MINDY2, PRDM12, OR3A2, SPATA6L, MTHFR, GTF3C5, GSC2, PCDHB17P, ABCD2, OR2B2, AMOT, ZNF221, ZFPL1, IVD, OR2H1, YY1, MAGEB4,
ZC2HC1C, NEUROD4, TRIP11, GNAI3, ELOVL6, COG2, PRAMEF12, H4C13, MT4, ZP2, NPBWR2, WDCP, RPS6KA6, DLGAP1, TTC22, BUB1, RNF41, ARK2N, ALLC, ROS1, OR2W1, GTSE1, BTG4, CDCA3, KLHL35,
KDM4D, TBX1, MAP6D1, CHRNB1, TMCO1, KIFC1, CDCA8, ADCY6, ZMYM6, INSL6, SLC12A4, GNG13, ACTL7B, GMEB1, PARD6B, TSSK2, CDKL5, AOC4P, BAZ2B, SPEN, TAL1, TNFRSF21, SLC8B1, GABRA6, MCF2L-AS1,
TUBA1C, RPS3A, CCNK, H2BC15, ERC1, IL5RA, GPR68, KMT2D, NAG18, OR1F2P, FNDC8, IKZF3, PLD2, LCOR, RPS18, MPL, TUBA1B, OR1A1, PBOV1, FBXO24, PKD2L2, FBXL18, CTAGE1, GRM1, PHLDB1,
CYP2A7P1, CHRNB4, WASHC5, POLR2I, HOXA6, ZBTB7C, NR2F6, KIR3DX1, TEX28, SLC25A30, PTPN1, FAAP24, HIRIP3, SP2, TUBA8, IFNA5, GPATCH4, ZNF391, SPTBN1, CBX2, FAM13C, TBC1D29P, RBMXL2, PDGFB, PRKCG

Set: CSNK2A2 knockdown 96h HT29
